Set: vorinostat-5580
Species: Homo sapiens
Database: Enrichr library Old CMAP
Set type: genes differentially expressed after treatment with a drug or compound
Resource: http://www.broadinstitute.org/cmap/

Up-regulated or higher (100):
- ZCCHC24 (zinc finger CCHC-type containing 24)
- FKBP1B (FKBP prolyl isomerase 1B)
- SELENOP (selenoprotein P)
- AGFG2 (ArfGAP with FG repeats 2)
- SYNE3 (spectrin repeat containing nuclear envelope family member 3)
- CRISPLD2 (cysteine rich secretory protein LCCL domain containing 2)
- CXADR (CXADR cell adhesion molecule)
- FAM13A (family with sequence similarity 13 member A)
- GLRX (glutaredoxin)
- ZDHHC11 (zDHHC palmitoyltransferase 11)
- FYN (FYN proto-oncogene, Src family tyrosine kinase)
- PRPH (peripherin)
- IFIT1 (interferon induced protein with tetratricopeptide repeats 1)
- SERPINB9 (serpin family B member 9)
- SHFL (shiftless antiviral inhibitor of ribosomal frameshifting)
- DHRS2 (dehydrogenase/reductase 2)
- RNASE4 (ribonuclease A family member 4)
- TENT5C (terminal nucleotidyltransferase 5C)
- DPYSL4 (dihydropyrimidinase like 4)
- MMD (monocyte to macrophage differentiation associated)
- FSCN1 (fascin actin-bundling protein 1)
- NPC1 (NPC intracellular cholesterol transporter 1)
- AHNAK2 (AHNAK nucleoprotein 2)
- CEP112 (centrosomal protein 112)
- ANGPTL4 (angiopoietin like 4)
- DNAJC12 (DnaJ heat shock protein family (Hsp40) member C12)
- GCHFR (GTP cyclohydrolase I feedback regulator)
- MAPRE2 (microtubule associated protein RP/EB family member 2)
- DIXDC1 (DIX domain containing 1)
- LIMA1 (LIM domain and actin binding 1)
- SAT1 (spermidine/spermine N1-acetyltransferase 1)
- CDKN2D (cyclin dependent kinase inhibitor 2D)
- TUFT1 (tuftelin 1)
- SERPINI1 (serpin family I member 1)
- PADI3 (peptidyl arginine deiminase 3)
- THEMIS2 (thymocyte selection associated family member 2)
- BAIAP3 (BAI1 associated protein 3)
- PBXIP1 (PBX homeobox interacting protein 1)
- SLC17A7 (solute carrier family 17 member 7)
- SERPINB5 (serpin family B member 5)
- CALCOCO1 (calcium binding and coiled-coil domain 1)
- SYT11 (synaptotagmin 11)
- CYLD (CYLD lysine 63 deubiquitinase)
- EFNB3 (ephrin B3)
- HSPA2 (heat shock protein family A (Hsp70) member 2)
- RUNDC3B (RUN domain containing 3B)
- ARMCX2 (armadillo repeat containing X-linked 2)
- SORBS1 (sorbin and SH3 domain containing 1)
- GLDC (glycine decarboxylase)
- RAI2 (retinoic acid induced 2)
- TIMP3 (TIMP metallopeptidase inhibitor 3)
- STON1 (stonin 1)
- DENND3 (DENN domain containing 3)
- CA5B (carbonic anhydrase 5B)
- ULBP2 (UL16 binding protein 2)
- DNAJC6 (DnaJ heat shock protein family (Hsp40) member C6)
- NAP1L3 (nucleosome assembly protein 1 like 3)
- WDR47 (WD repeat domain 47)
- SLC30A3 (solute carrier family 30 member 3)
- RND1 (Rho family GTPase 1)
- TRIM10 (tripartite motif containing 10)
- SIRT4 (sirtuin 4)
- TXNIP (thioredoxin interacting protein)
- ERO1B (endoplasmic reticulum oxidoreductase 1 beta)
- ZNF10 (zinc finger protein 10)
- EFNA3 (ephrin A3)
- SH3GL3 (SH3 domain containing GRB2 like 3, endophilin A3)
- KIF21B (kinesin family member 21B)
- WDR19 (WD repeat domain 19)
- MAP1B (microtubule associated protein 1B)
- APAF1 (apoptotic peptidase activating factor 1)
- PLAG1 (PLAG1 zinc finger)
- PIK3CD (phosphatidylinositol-4,5-bisphosphate 3-kinase catalytic subunit delta)
- CCDC28A (coiled-coil domain containing 28A)
- ALDOC (aldolase, fructose-bisphosphate C)
- GTF2B (general transcription factor IIB)
- ZNF204P (zinc finger protein 204, pseudogene)
- RGS2 (regulator of G protein signaling 2)
- PDE4DIP (phosphodiesterase 4D interacting protein)
- NXN (nucleoredoxin)
- RGL1 (ral guanine nucleotide dissociation stimulator like 1)
- MAPK14 (mitogen-activated protein kinase 14)
- LYST (lysosomal trafficking regulator)
- RAB3B (RAB3B, member RAS oncogene family)
- CYP46A1 (cytochrome P450 family 46 subfamily A member 1)
- CLGN (calmegin)
- DNAJB4 (DnaJ heat shock protein family (Hsp40) member B4)
- GEM (GTP binding protein overexpressed in skeletal muscle)
- ACSBG1 (acyl-CoA synthetase bubblegum family member 1)
- ISG15 (ISG15 ubiquitin like modifier)
- INSIG1 (insulin induced gene 1)
- GRK5 (G protein-coupled receptor kinase 5)
- RPL3L (ribosomal protein L3 like)
- HEY1 (hes related family bHLH transcription factor with YRPW motif 1)
- KCNJ5 (potassium inwardly rectifying channel subfamily J member 5)
- IFI6 (interferon alpha inducible protein 6)
- TBXA2R (thromboxane A2 receptor)
- PMEL (premelanosome protein)
- USP2 (ubiquitin specific peptidase 2)
- TUBB4A (tubulin beta 4A class IVa)

Down-regulated or lower (100):
ACKR3, ADGRA3, ADNP, ADRA2C, AMIGO2, AP5S1, ASPSCR1, BATF, BCAR3, BRINP3, CASD1, CBFA2T3, CCND1, CDC50B, CDK5RAP2, COIL, CTCF, DKK1, DUSP4, EGR3, EOGT, ERBIN, EVPL, EXOSC10, FAAP24,
FAM30A, FJX1, FOXA1, GABPB1, GALNT14, GATA3, GMEB1, GPR87, GTF2I, GTF2IRD1, HGSNAT, HIRIP3, HIVEP1, INHBB, IRS1, IRX4, IRX5, KAT2A, KCNN4, KEAP1, LRFN4, MCM9, MEPCE, METTL1, MID1IP1,
MSL1, MYC, NALF2, NFKB1, NRIP1, NSD1, PHLDA3, POGK, PP14571, PRR15L, PRR7, PTPN9, PTPRU, RASGRP1, RBM23, RIPPLY3, SEMA4C, SETD1B, SFMBT1, SIDT1, SLC6A14, SMAGP, SNHG20, SNHG3, SREK1,
SRSF4, ST3GAL1, STC2, TLCD3A, TMEM223, TMEM268, TNS3, TOE1, TRIB3, TRIM8, TRPS1, TSKU, UBTF, UBXN8, WDR74, XBP1, YJU2, ZHX2, ZIC1, ZMIZ1, ZNF586, ZNF668, ZNF692, ZNF787, ZNHIT2
